Organism: Homo sapiens
Source: Harmonizome dataset DeepCoverMOA Drug Mechanisms of Action
Set type: drug perturbation
Association: gene-small molecule associations by differential expression of gene following small molecule perturbation
Measurement: protein expression by mass spectrometry

High expression (99):
- POF1B (POF1B actin binding protein)
- AZGP1 (alpha-2-glycoprotein 1, zinc-binding)
- TRIM29 (tripartite motif containing 29)
- DNAH12 (dynein axonemal heavy chain 12)
- DHRS2 (dehydrogenase/reductase 2)
- PAG1 (phosphoprotein membrane anchor with glycosphingolipid microdomains 1)
- NGFR (nerve growth factor receptor)
- CCND3 (cyclin D3)
- MT2A (metallothionein 2A)
- PEG10 (paternally expressed 10)
- CRISPLD2 (cysteine rich secretory protein LCCL domain containing 2)
- MERTK (MER proto-oncogene, tyrosine kinase)
- GCH1 (GTP cyclohydrolase 1)
- MAP2 (microtubule associated protein 2)
- ZFP36 (ZFP36 zinc finger CCCH-type)
- SLC9A1 (solute carrier family 9 member A1)
- EPPK1 (epiplakin 1)
- SORBS1 (sorbin and SH3 domain containing 1)
- NPTXR (neuronal pentraxin receptor)
- IRX4 (iroquois homeobox 4)
- SERPINI1 (serpin family I member 1)
- VGF (VGF nerve growth factor inducible)
- PNPLA2 (patatin like domain 2, triacylglycerol lipase)
- BCL6 (BCL6 transcription repressor)
- ESPN (espin)
- ABCB1 (ATP binding cassette subfamily B member 1)
- DCXR (dicarbonyl and L-xylulose reductase)
- FTL (ferritin light chain)
- CLU (clusterin)
- KIAA0513 (KIAA0513)
- BAIAP3 (BAI1 associated protein 3)
- STK17A (serine/threonine kinase 17a)
- MAPK8IP3 (mitogen-activated protein kinase 8 interacting protein 3)
- NEU1 (neuraminidase 1)
- MT1X (metallothionein 1X)
- JUN (Jun proto-oncogene, AP-1 transcription factor subunit)
- CAPN5 (calpain 5)
- DAAM1 (dishevelled associated activator of morphogenesis 1)
- GLUL (glutamate-ammonia ligase)
- MIDN (midnolin)
- CCNDBP1 (cyclin D1 binding protein 1)
- TPPP (tubulin polymerization promoting protein)
- HELZ2 (helicase with zinc finger 2)
- ULK1 (unc-51 like autophagy activating kinase 1)
- L1CAM (L1 cell adhesion molecule)
- HEXIM1 (HEXIM P-TEFb complex subunit 1)
- MT1E (metallothionein 1E)
- DGAT1 (diacylglycerol O-acyltransferase 1)
- AP1S2 (adaptor related protein complex 1 subunit sigma 2)
- SLFN5 (schlafen family member 5)
- FTH1 (ferritin heavy chain 1)
- ADI1 (acireductone dioxygenase 1)
- CDKN1A (cyclin dependent kinase inhibitor 1A)
- ARG2 (arginase 2)
- HAL (histidine ammonia-lyase)
- SRXN1 (sulfiredoxin 1)
- ASNS (asparagine synthetase (glutamine-hydrolyzing))
- ZNF654 (zinc finger protein 654)
- GM2A (ganglioside GM2 activator)
- WDR47 (WD repeat domain 47)
- H1-0 (H1.0 linker histone)
- ODC1 (ornithine decarboxylase 1)
- ABCA3 (ATP binding cassette subfamily A member 3)
- STXBP1 (syntaxin binding protein 1)
- DUSP14 (dual specificity phosphatase 14)
- TST (thiosulfate sulfurtransferase)
- CA8 (carbonic anhydrase 8 (inactive))
- PEAK1 (pseudopodium enriched atypical kinase 1)
- CASTOR2 (cytosolic arginine sensor for mTORC1 subunit 2)
- SDCBP (syndecan binding protein)
- MT1L (metallothionein 1L (pseudogene))
- BAIAP2 (BAR/IMD domain containing adaptor protein 2)
- ZER1 (zyg-11 related cell cycle regulator)
- TPRN (taperin)
- MTRES1 (mitochondrial transcription rescue factor 1)
- UBR3 (ubiquitin protein ligase E3 component n-recognin 3)
- THEMIS2 (thymocyte selection associated family member 2)
- AHNAK2 (AHNAK nucleoprotein 2)
- SMPD1 (sphingomyelin phosphodiesterase 1)
- KCTD21 (potassium channel tetramerization domain containing 21)
- SFN (stratifin)
- OGDH (oxoglutarate dehydrogenase)
- TSPYL1 (TSPY like 1)
- CDKN1B (cyclin dependent kinase inhibitor 1B)
- DLGAP4 (DLG associated protein 4)
- ALAD (aminolevulinate dehydratase)
- ZFYVE1 (zinc finger FYVE-type containing 1)
- PLOD2 (procollagen-lysine,2-oxoglutarate 5-dioxygenase 2)
- RYBP (RING1 and YY1 binding protein)
- ANGPTL4 (angiopoietin like 4)
- TGFB1 (transforming growth factor beta 1)
- VWA5B2 (von Willebrand factor A domain containing 5B2)
- TAX1BP3 (Tax1 binding protein 3)
- DEPDC7 (DEP domain containing 7)
- APLP2 (amyloid beta precursor like protein 2)
- SERINC5 (serine incorporator 5)
- KDM3A (lysine demethylase 3A)
- FNBP1 (formin binding protein 1)
- CKM (creatine kinase, M-type)

Low expression (99):
- IFIT3 (interferon induced protein with tetratricopeptide repeats 3)
- KCNN4 (potassium calcium-activated channel subfamily N member 4)
- PDE4B (phosphodiesterase 4B)
- TYRO3 (TYRO3 protein tyrosine kinase)
- DEPDC1 (DEP domain containing 1)
- AREG (amphiregulin)
- CYP24A1 (cytochrome P450 family 24 subfamily A member 1)
- SYTL3 (synaptotagmin like 3)
- NAV3 (neuron navigator 3)
- EREG (epiregulin)
- KLK6 (kallikrein related peptidase 6)
- TACSTD2 (tumor associated calcium signal transducer 2)
- PLD6 (phospholipase D family member 6)
- IRS1 (insulin receptor substrate 1)
- E2F2 (E2F transcription factor 2)
- MMP14 (matrix metallopeptidase 14)
- ODAD2 (outer dynein arm docking complex subunit 2)
- TRAF5 (TNF receptor associated factor 5)
- TNS4 (tensin 4)
- ALPK3 (alpha kinase 3)
- WDR76 (WD repeat domain 76)
- HOXA7 (homeobox A7)
- CBX7 (chromobox 7)
- ANKRD24 (ankyrin repeat domain 24)
- ZFP37 (ZFP37 zinc finger protein)
- PHF19 (PHD finger protein 19)
- IL27RA (interleukin 27 receptor subunit alpha)
- HOXB8 (homeobox B8)
- ELFN1 (extracellular leucine rich repeat and fibronectin type III domain containing 1)
- IFIT1 (interferon induced protein with tetratricopeptide repeats 1)
- PRSS8 (serine protease 8)
- MROH6 (maestro heat like repeat family member 6)
- NR4A1 (nuclear receptor subfamily 4 group A member 1)
- DDR1 (discoidin domain receptor tyrosine kinase 1)
- TFAP4 (transcription factor AP-4)
- CCDC102A (coiled-coil domain containing 102A)
- CEP72 (centrosomal protein 72)
- M1AP (meiosis 1 associated protein)
- DCLRE1A (DNA cross-link repair 1A)
- ZSCAN32 (zinc finger and SCAN domain containing 32)
- GRHL2 (grainyhead like transcription factor 2)
- PCSK9 (proprotein convertase subtilisin/kexin type 9)
- TFDP2 (transcription factor Dp-2)
- PLAU (plasminogen activator, urokinase)
- PRAME (PRAME nuclear receptor transcriptional regulator)
- ERRFI1 (ERBB receptor feedback inhibitor 1)
- SLC2A3 (solute carrier family 2 member 3)
- ADAM19 (ADAM metallopeptidase domain 19)
- ADGRG1 (adhesion G protein-coupled receptor G1)
- MSANTD3 (Myb/SANT DNA binding domain containing 3)
- KRT222 (keratin 222)
- SERPINE1 (serpin family E member 1)
- ESRP1 (epithelial splicing regulatory protein 1)
- HS6ST2 (heparan sulfate 6-O-sulfotransferase 2)
- ZNF12 (zinc finger protein 12)
- IFT70B (intraflagellar transport 70B)
- MMACHC (metabolism of cobalamin associated C)
- ZNF507 (zinc finger protein 507)
- ASIC1 (acid sensing ion channel subunit 1)
- TCF7 (transcription factor 7)
- HNF4A (hepatocyte nuclear factor 4 alpha)
- SCARA3 (scavenger receptor class A member 3)
- LTBR (lymphotoxin beta receptor)
- FZD2 (frizzled class receptor 2)
- LIMCH1 (LIM and calponin homology domains 1)
- FBLIM1 (filamin binding LIM protein 1)
- ARHGAP19 (Rho GTPase activating protein 19)
- OTUB2 (OTU deubiquitinase, ubiquitin aldehyde binding 2)
- ZBTB24 (zinc finger and BTB domain containing 24)
- DUSP4 (dual specificity phosphatase 4)
- SGO1 (shugoshin 1)
- CCDC9B (coiled-coil domain containing 9B)
- YAP1 (Yes1 associated transcriptional regulator)
- PRSS23 (serine protease 23)
- RBM47 (RNA binding motif protein 47)
- ZNF618 (zinc finger protein 618)
- FBRSL1 (fibrosin like 1)
- TRIB3 (tribbles pseudokinase 3)
- RINL (Ras and Rab interactor like)
- GALNT14 (polypeptide N-acetylgalactosaminyltransferase 14)
- RCHY1 (ring finger and CHY zinc finger domain containing 1)
- TMCO4 (transmembrane and coiled-coil domains 4)
- ENKD1 (enkurin domain containing 1)
- JADE2 (jade family PHD finger 2)
- MCM10 (minichromosome maintenance 10 replication initiation factor)
- RIN3 (Ras and Rab interactor 3)
- MACC1 (MET transcriptional regulator MACC1)
- HS3ST1 (heparan sulfate-glucosamine 3-sulfotransferase 1)
- SLC38A5 (solute carrier family 38 member 5)
- ADGRF1 (adhesion G protein-coupled receptor F1)
- DNAH14 (dynein axonemal heavy chain 14)
- CBX6 (chromobox 6)
- PIMREG (PICALM interacting mitotic regulator)
- PHC1 (polyhomeotic homolog 1)
- RAB3IL1 (RAB3A interacting protein like 1)
- ESCO2 (establishment of sister chromatid cohesion N-acetyltransferase 2)
- AKAP12 (A-kinase anchoring protein 12)
- GMNN (geminin DNA replication inhibitor)
- BRD7 (bromodomain containing 7)

Set: JQ-1
Link: https://pubchem.ncbi.nlm.nih.gov/compound/46907787
